Organism: Mus musculus
Source: Enrichr library Gene Perturbations from GEO
Set type: genes differentially expressed after knockdown, knockout, mutation or overexpression of the named gene
Resource: http://www.ncbi.nlm.nih.gov/geo/

Up-regulated or higher (229):
1700021A07Rik, 1700113H08Rik, 2410002F23Rik, 3110040M04Rik, 4932414N04Rik, 4933402J15Rik, 4933417C20Rik, 4933429K18Rik, 5031426D15Rik, 5730460C07Rik, 9130401M01Rik, Acta1, Actc1, Acvr2b, Adam6b, Adamts9, Adh1, Agpat2, Akirin1, Aldh1b1, Alox15, Amotl2, Ankrd33, Anxa4, Apoa5,
Apom, Arhgap33, Arsg, Atoh1, AW124847, B2m, Bambi, BC024139, Bend3, Bmp4, C77494, Ccl2, Ccl7, Ccl9, Cd209c, Cd74, Cdc42se2, Cdca4, Cdhr1, Cdk4, Cdrt4, Celsr1, Cfd, Chrna2, Cited2,
Col2a1, Coro1a, Cubn, Cyp2s1, D930003E18Rik, Daam1, Dact1, Ddah2, Defa-rs2, Dio2, Dll1, Dnai1, Drc12, Dusp4, Dynlrb2, Ecscr, Elapor1, Eva1b, Fabp7, Fam117a, Fbp1, Fbxl12, Fbxw22, Fxyd6, Gap43,
Gemin6, Ghrh, Gm19345, Gm2453, Gm3892, Gnaz, Gp2, Gpn2, Gpx2, Gzmb, Hoxb5os, Hpd, Hs3st6, Ier3, Iffo2, Ifngr2, Ifrd1, Ikbke, Il13ra2, Il1r2, Jade3, Jph1, Katnip, Khdrbs3, Klf2,
Klk1b1, Klk1b11, Klk1b24, Klk1b5, Krt23, Lama4, Lgals1, LOC102636257, Lrrc23, Lrrc42, Ltb, Magoh, Magohb, Man2a1, Ebf3, Marchf11, Mdk, Meis3, Mest, Mex3b, Mex3c, Mex3d, Mir425, Mmel1, Mt2,
Mtcl1, Mvp, Mybph, Myrfl, Nat1, Ncf2, Ncf4, Nckap5los, Neurl3, Nfkbia, Nhlh2, Nlrp5, Nr3c1, Nsmce2, Ntsr1, Ocel1, Olfml2b, Opn3, Id3, P2ry6, Pacrg, Paqr3, Parp8, Pcbp4, Pcp4,
Perp, Phlda1, Pisd-ps1, Pitx2, Plekhg1, Plpp3, Pnma1, Pou6f1, Ppp2r2b, Prkag2os1, Prmt1, Prmt2, Prxl2b, Psmb10, Psme1, Psme2, Ptges3l, Ptprt, Ptprv, Rasl11b, Relb, Rhbdl2, Rhob, Rhox2a, Rhox4e,
Rmst, Saa3, Sbk1, Sec11c, Sec16b, Serping1, Sertad4, Slc25a10, Sln, Snai2, Sox11, Sox14, Sox9, Spin4, Sprr1b, St8sia4, Stac, Stap1, Stx1a, Styxl1, Susd2, Tagln, Tapbp, Tax1bp3, Tbc1d16,
Tbc1d2b, Tceal7, Tcf3, Tcl1b3, Tekt5, Tesk1, Tex14, Tff3, Tgif1, Tmem163, Tmem176a, Tmem176b, Tmem247, Tmsb4x, Tnfaip3, Tnfaip8, Tnfsf10, Tnip1, Tnk1, Tox, Tpm2, Tpm4, Trap1a, Trp53i11, Tubb3,
Tubb5, Usp11, Vgll1, Vmn1r44

Down-regulated or lower (371):
Tesc, Phldb2, Efcab15, Slc30a7, S100a13, Fads6, Slc16a3, Pdk1, A430061O12Rik, Gatm, Tcp11l2, Enpp5, Nefl, Smgc, B130021B11Rik, Pdp1, Klhl15, D1Ertd564e, Creb3l1, Alg13, Aox4, Mtmr9, Cpeb4, Mkx, Zfp119b,
Hsd3b7, Bglap2, Ppp3r1, Elapor2, Pgghg, Pdk2, 1700012D01Rik, Chga, Sumf1, Prnp, Fam114a1, Etfrf1, Dagla, Cyria, A530083I20Rik, Acad11, Slc4a10, B230214O09Rik, Lactb2, Esyt3, Hycc2, Lhfpl5, Pcsk1, Atxn3, Gpx3,
D230019N24Rik, Nap1l5, Snap23, AW413774, Cdk14, Gm14434, AW549877, Rnf152, Dtx3l, Kcnk1, Xkr6, Stk33, D130084N16Rik, Zfp267, Snx24, Morn2, AI120166, Fxyd3, Ptprn, Itpr3, Mical2, Fam20a, Tmem45b, Cldn23, Zfp960,
Parva, LOC100505161, Ctxn2, 2010315B03Rik, 1110014L15Rik, Zfp438, 1110018F16Rik, Glrb, Zfp874b, Entrep3, Sit1, LOC75771, Fam199x, Gria2, Slc50a1, Riiad1, Igip, Wrap73, Epha5, Crim1, Dnajb14, Fbxl18, 1700007L15Rik, Lrrc8b, Rrm2b,
Gpat3, Ntaq1, Ncald, 130004C03, En2, Klk11, Cd274, C330018D20Rik, 9230114K14Rik, D18ERTD232E, E030024N20Rik, Ro60, Dynlt3, Ift70b, Dleu7, Dipk1b, Akr1c14, Tmem98, Rgs4, 2610028L16Rik, Rab39b, Bpifa1, Vsig10, Ehhadh, Ccdc47,
B230216N24Rik, B4galt4, Hunk, Anxa11, Lpin1, Aig1, A930035D04Rik, Capsl, 2510002D24Rik, Cd9, Itgb5, Rnf208, Adamts20, Mrpl18, Mdfic, Aldh1a7, Cerk, Hamp2, Guf1, Tnfsf9, Kantr, Pcdhb20, Pygm, Ormdl3, 2310067E19Rik,
Krt80, Idi1, Grn, Scara3, AI593442, Myrip, Zfp946, Nhsl2, Uggt2, Lrrn2, Zmpste24, Cyp39a1, Arxes1, Dhrs1, Pcdhb17, Acbd7, Gca, Slc2a5, 4732423E21Rik, Kcne2, Eif1ax, Trpm4, Zfp867, D19Ertd409e, D030029J20Rik,
Pak3, Rit2, Rab11fip5, Cxcl13, Zfp9, Cdcp1, Tefm, Ndrg4, Dapp1, Trmt9b, Inf2, AA415038, Slc38a9, Dhdh, Adam12, Ccdc32, Atxn1, Slc35a3, Gm14326, Synpo2, Zfp229, Npas4, Igfbp4, Plscr4, L3hypdh,
Dpy19l4, Cerkl, Atpaf1, GM19550, D430020J02Rik, Rc3h1, Tasp1, Unc80, Tsc22d2, Pcdhb9, H2-T13, Insrr, Tbc1d19, E330018D03RIK, Dnajc28, Brip1os, Gper1, Taf1b, Pxylp1, Slc26a11, Cbx6, Ntrk1, Pdgfc, H2bc21, Gucy1b1,
LOC553096, Zfp354b, Brms1l, Appl2, Dpm1, Scn11a, Qdpr, Wdr11, Rpap2, Scrn3, Prox1, D11Ertd717e, B930025B16Rik, Ppargc1a, 5730455P16Rik, Slc25a40, Limch1, Hmgn5, Tango2, Lpin2, Trim56, Krt7, Gm4354, D130043K22Rik, Clybl,
1700024J04Rik, Rasal3, Frmd4b, Tmem18, Jazf1, Lekr1, Elovl7, 3110035C09Rik, Zmat3, Hspa4l, Aldh1l2, H2-T23, Plcxd3, BB182297, Dlg3, Tbx1, Mtus1, Phka1, Phykpl, Aqp1, Aox3, Clu, Prorsd1, Mal2, BC046401,
C230021G24Rik, 6430501K19Rik, Wwp1, Capn9, Gna14, 5330406M23Rik, Cxcr4, Spa17, Plek2, Derl3, Nanp, Kpna4, Tmem64, 2210418O10Rik, Ffar4, Naip2, Sptbn4, Card10, Mt3, Pex12, Myzap, Lcor, 2600001M11Rik, Ppm1k, Susd1,
Sec24d, Tmem59l, Fam81a, Mier3, Thbs3, H2-T11-ps, Gpld1, Tmc4, Coq3, Plcxd2, Them4, Ssbp2, Nfs1, Vldlr, Heg1, Rap1gap, Man2c1, H2-T22, Triobp, Zfp975, Podxl, Cobll1, GM7111, Borcs8, Polm,
Cisd3, AL118220, Med9os, Nudt16, Mapk8ip1, Fgfr1, Zfp952, Plppr4, Fundc2, Tsen15, BC003331, Tmem74, Agt, Wfs1, Rsf1, Ccng2, C030034E14Rik, Tmem245, P3h3, Ano9, Fbxo33, Extl2, Prlr, Slc41a2, Adgrd1,
Stc1, Bcar3, Gfi1, D430013B06RIK, Zfp708, Rimbp2, Slc24a2, Apol7a, Hamp, Thnsl1, Morc1, Mterf2, Rnf157, AW046287, AW552393, BB070754, Smim19, Acsl6, Slitrk1, AW047481, Kcnq1ot1

Gene list: HMGN5 KD mouse GSE16564 sample 2304
Study: GSE16564
